Organism: Homo sapiens
Source: CM4AI KOLF21J CRISPRi Gene Perturbation Atlas, Harmonizome

Up-regulated genes (207):
ACADL, ACP3, ACP4, ACTL10, ADGRE3, ADIPOQ, ADRB2, AGAP2, AGT, AKR1B15, ALDOB, ALOXE3, ANKRD62, APOBEC3A, AQP1, AREG, ARGLU1, ASAH2, ASB15, BCL7B, BLNK, BTLA, C19orf85, C1QA, C20orf202,
C4BPA, C7, CAMK2A, CBR4, CCDC92B, CCR9, CD177, CD19, CDC25B, CDCA2, CDH10, CDKN2A, CDKN2B, CELF6, CETP, CIMAP1C, CLEC19A, CLEC4C, CLXN, CORIN, COXFA4L2, CSF3R, CSN2, CTAGE4, CTXND2,
CYP4A22, CYS1, DUXB, EDEM3, ELAVL4, EPB42, ERCC5, ERICH4, FAM240A, FBXW9, FCRLB, FGF10, FGF21, FITM1, FNDC4, FOXN4, FOXP3, FPR1, GALNT14, GALNT3, GAS2L1, GAS2L2, GATA2, GATA4, GNRHR,
GOLIM4, GPAT4, GZMK, H2BC1, H3-5, HEPHL1, HHEX, HIP1R, HMOX2, HNF1A, HRG, HTR1F, IL12B, IQCJ, IRX1, ITGB8, KDM3A, KISS1, KL, KLK2, KNG1, KRT15, KRT17, KRTAP5-2, LAIR1,
LAMP5, LAT2, LHCGR, LIPJ, LPCAT1, LRRC3B, MAGEA9, MAMSTR, MANSC4, MEIG1, MIDEAS, MKX, MOS, MPHOSPH8, MRPL2, MUSK, MVB12B, MYCT1, NBPF9, NDUFS7, NGDN, NHLRC4, NOTCH2NLB, NPHS1, NPY2R,
NSUN7, NTN5, NXNL1, OOSP3, OR13A1, OR1L8, OR2A5, OR2D3, OR52A5, OR52E5, OR52H1, OR52K2, OXGR1, P2RX1, PABPN1L, PACC1, PADI6, PCDHB4, PCDHGB3, PDIA2, PEAR1, PECAM1, PEX6, PPP1R26, PPP1R3C,
PRXL2A, PSKH2, PTEN, PTH, PTK6, RGS11, RHOA, RIBC1, RNASE7, RNF139, RNF216, RWDD4, S100A5, SAMD5, SAP130, SCGB3A2, SEPTIN12, SERPINA11, SERPINB2, SKIDA1, SLC28A1, SLC38A3, SLC39A5, SLC41A2, SLC5A8,
SLFN12L, SPACA5, SPAG8, SPATA31H1, SPDYC, SPI1, SPMIP11, STEAP4, SUOX, SYT5, TAF7L, TBPL2, TBXT, TDRD6, TEX12, TGM6, THUMPD2, TLE5, TMEM238L, TSPAN12, TSPYL6, TUG1, UPK3A, VAX2, VCX2,
VCX3A, VGLL4, VSTM2B, WFDC13, ZEB2, ZNF366, ZNF575

Silenced gene: ZNF768
